Gene list: BRD-K56653679_-666_MCF7_6.0_h_10.0_um
Species: Homo sapiens
Database: Harmonizome dataset LINCS L1000 CMAP Signatures of Differentially Expressed Genes for Small Molecules
Set type: small molecule perturbation
Association: gene-small molecule associations by differential expression of gene following small molecule perturbation
Measurement: gene expression by L1000 assay

Increased expression (92):
- SPON1 (spondin 1)
- RGS2 (regulator of G protein signaling 2)
- IER5 (immediate early response 5)
- PHLDA1 (pleckstrin homology like domain family A member 1)
- ODC1 (ornithine decarboxylase 1)
- RGS1 (regulator of G protein signaling 1)
- SEPTIN6 (septin 6)
- CNN3 (calponin 3)
- RABGGTB (Rab geranylgeranyltransferase subunit beta)
- ELANE (elastase, neutrophil expressed)
- LEF1 (lymphoid enhancer binding factor 1)
- SRGN (serglycin)
- DDIT4 (DNA damage inducible transcript 4)
- XIST (X inactive specific transcript)
- FOSL1 (FOS like 1, AP-1 transcription factor subunit)
- CSRP2 (cysteine and glycine rich protein 2)
- ATF3 (activating transcription factor 3)
- RGCC (regulator of cell cycle)
- DUSP5 (dual specificity phosphatase 5)
- DUSP1 (dual specificity phosphatase 1)
- CDKN1A (cyclin dependent kinase inhibitor 1A)
- OSBPL3 (oxysterol binding protein like 3)
- RHOB (ras homolog family member B)
- CHORDC1 (cysteine and histidine rich domain containing 1)
- DOK5 (docking protein 5)
- PPP1R15A (protein phosphatase 1 regulatory subunit 15A)
- DAB2 (DAB adaptor protein 2)
- INSIG1 (insulin induced gene 1)
- ASNS (asparagine synthetase (glutamine-hydrolyzing))
- FABP7 (fatty acid binding protein 7)
- H2AC8 (H2A clustered histone 8)
- ABCC4 (ATP binding cassette subfamily C member 4 (PEL blood group))
- SIK1 (salt inducible kinase 1)
- QPRT (quinolinate phosphoribosyltransferase)
- GADD45A (growth arrest and DNA damage inducible alpha)
- HPSE (heparanase)
- JUN (Jun proto-oncogene, AP-1 transcription factor subunit)
- NR4A2 (nuclear receptor subfamily 4 group A member 2)
- H1-2 (H1.2 linker histone, cluster member)
- SPINK5 (serine peptidase inhibitor Kazal type 5)
- ANKRD10 (ankyrin repeat domain 10)
- CASP4 (caspase 4)
- KLF4 (KLF transcription factor 4)
- SERPINH1 (serpin family H member 1)
- TIPARP (TCDD inducible poly(ADP-ribose) polymerase)
- HSPH1 (heat shock protein family H (Hsp110) member 1)
- APPBP2 (amyloid beta precursor protein binding protein 2)
- DNAJB1 (DnaJ heat shock protein family (Hsp40) member B1)
- SPARCL1 (SPARC like 1)
- HERPUD1 (homocysteine inducible ER protein with ubiquitin like domain 1)
- GMPR (guanosine monophosphate reductase)
- EDNRA (endothelin receptor type A)
- TEX10 (testis expressed 10)
- NAP1L1 (nucleosome assembly protein 1 like 1)
- LDLR (low density lipoprotein receptor)
- CHAC1 (ChaC glutathione specific gamma-glutamylcyclotransferase 1)
- ATF4 (activating transcription factor 4)
- IFRD1 (interferon related developmental regulator 1)
- H2BC8 (H2B clustered histone 8)
- 1060P11.3
- HSPA6 (heat shock protein family A (Hsp70) member 6)
- TXNL4B (thioredoxin like 4B)
- COTL1 (coactosin like F-actin binding protein 1)
- DNAJB9 (DnaJ heat shock protein family (Hsp40) member B9)
- KLF10 (KLF transcription factor 10)
- ABHD4 (abhydrolase domain containing 4, N-acyl phospholipase B)
- DNAJA1 (DnaJ heat shock protein family (Hsp40) member A1)
- GADD45B (growth arrest and DNA damage inducible beta)
- CD44 (CD44 molecule (IN blood group))
- H2BC12 (H2B clustered histone 12)
- HMOX1 (heme oxygenase 1)
- CXCL8 (C-X-C motif chemokine ligand 8)
- LTF (lactotransferrin)
- H2BC9 (H2B clustered histone 9)
- H2BC5 (H2B clustered histone 5)
- ME1 (malic enzyme 1)
- DUSP2 (dual specificity phosphatase 2)
- H2BC12L (H2B clustered histone 12 like)
- IGFBP7 (insulin like growth factor binding protein 7)
- FOSB (FosB proto-oncogene, AP-1 transcription factor subunit)
- JUNB (JunB proto-oncogene, AP-1 transcription factor subunit)
- HPCAL1 (hippocalcin like 1)
- HSPA1A (heat shock protein family A (Hsp70) member 1A)
- MAFF (MAF bZIP transcription factor F)
- DDIT3 (DNA damage inducible transcript 3)
- H2BC7 (H2B clustered histone 7)
- FOXD1 (forkhead box D1)
- CLDN10 (claudin 10)
- AKAP8 (A-kinase anchoring protein 8)
- PDZD2 (PDZ domain containing 2)
- LOC100505650
- HMGCS1 (3-hydroxy-3-methylglutaryl-CoA synthase 1)

Decreased expression (81):
- ABHD2 (abhydrolase domain containing 2, acylglycerol lipase)
- ABL1 (ABL proto-oncogene 1, non-receptor tyrosine kinase)
- AGTR1 (angiotensin II receptor type 1)
- ALOX5 (arachidonate 5-lipoxygenase)
- ANPEP (alanyl aminopeptidase, membrane)
- APP (amyloid beta precursor protein)
- ASB13 (ankyrin repeat and SOCS box containing 13)
- ATF5 (activating transcription factor 5)
- ATP1B1 (ATPase Na+/K+ transporting subunit beta 1)
- AUTS2 (activator of transcription and developmental regulator AUTS2)
- B3GNT1
- BAMBI (BMP and activin membrane bound inhibitor)
- BLCAP (BLCAP apoptosis inducing factor)
- CA12 (carbonic anhydrase 12)
- CANT1 (calcium activated nucleotidase 1)
- CCNB1 (cyclin B1)
- CD24 (CD24 molecule)
- CKAP4 (cytoskeleton associated protein 4)
- CPNE3 (copine 3)
- CTBP2 (C-terminal binding protein 2)
- DAG1 (dystroglycan 1)
- DDX17 (DEAD-box helicase 17)
- DDX3Y (DEAD-box helicase 3 Y-linked)
- DST (dystonin)
- DUOX2 (dual oxidase 2)
- EFHD1 (EF-hand domain family member D1)
- EFS (embryonal Fyn-associated substrate)
- EIF1AY (eukaryotic translation initiation factor 1A Y-linked)
- ERBB3 (erb-b2 receptor tyrosine kinase 3)
- ERBB4 (erb-b2 receptor tyrosine kinase 4)
- GATA3 (GATA binding protein 3)
- GRWD1 (glutamate rich WD repeat containing 1)
- HGSNAT (heparan-alpha-glucosaminide N-acetyltransferase)
- IGF1R (insulin like growth factor 1 receptor)
- KDM4B (lysine demethylase 4B)
- KHNYN (KH and NYN domain containing)
- KIAA0930 (KIAA0930)
- KIF1B (kinesin family member 1B)
- KRT17 (keratin 17)
- KRT19 (keratin 19)
- KRT7 (keratin 7)
- LITAF (lipopolysaccharide induced TNF factor)
- MAOA (monoamine oxidase A)
- MBP (myelin basic protein)
- MCOLN1 (mucolipin TRP cation channel 1)
- MEGF9 (multiple EGF like domains 9)
- MINDY1 (MINDY lysine 48 deubiquitinase 1)
- MKI67 (marker of proliferation Ki-67)
- MLEC (malectin)
- MLPH (melanophilin)
- MREG (melanoregulin)
- MTDH (metadherin)
- MUC1 (mucin 1, cell surface associated)
- NCOA3 (nuclear receptor coactivator 3)
- NFIB (nuclear factor I B)
- NPY1R (neuropeptide Y receptor Y1)
- NRIP1 (nuclear receptor interacting protein 1)
- NUCKS1 (nuclear casein kinase and cyclin dependent kinase substrate 1)
- PEG10 (paternally expressed 10)
- PIK3R1 (phosphoinositide-3-kinase regulatory subunit 1)
- PLPP2 (phospholipid phosphatase 2)
- PRKCD (protein kinase C delta)
- PSD3 (pleckstrin and Sec7 domain containing 3)
- PTP4A2 (protein tyrosine phosphatase 4A2)
- RARRES1 (retinoic acid receptor responder 1)
- RBM47 (RNA binding motif protein 47)
- RFX5 (regulatory factor X5)
- SELENOP (selenoprotein P)
- SET (SET nuclear proto-oncogene)
- SETBP1 (SET binding protein 1)
- SMAD3 (SMAD family member 3)
- SNN (stannin)
- SORBS2 (sorbin and SH3 domain containing 2)
- SOX4 (SRY-box transcription factor 4)
- SVIL (supervillin)
- SYNM (synemin)
- TBC1D9 (TBC1 domain family member 9)
- TMF1 (TATA element modulatory factor 1)
- TNS3 (tensin 3)
- TXLNA (taxilin alpha)
- ZCCHC24 (zinc finger CCHC-type containing 24)
